Organism: Mus musculus
Source: Enrichr library Ligand Perturbations from GEO
Set type: genes differentially expressed after treatment with a ligand
Resource: http://www.ncbi.nlm.nih.gov/geo/

Up-regulated or higher (324):
Tpi1, Oaz1-ps, Bud31, Psmg4, Gars1, Pde7a, Cdkn1a, Dcaf12, Basp1, Hdac5, Serpine1, Hdac6, Cpne3, Gng12, Cebpb, Arfgap2, Bcar1, Pcbp1, Myl12a, Hspg2, Pcolce, Sypl1, Plk3, Hint1, Sgta,
Ppp2r1a, Fth1, Lmna, Gar1, Rbms1, H2-T18, Ybx1, Ankfy1, Itgb1, Rps7, Eif3g, Tax1bp3, Ankrd1, Nop53, Sf3a2, Errfi1, Sfr1, Srp68, Cxcl1, Tmed2, Esd, Hsd17b12, Lamc2, Galnt2, Actn1,
Abhd16a, Entpd4, Lpcat3, Sqle, Akap12, Tle5, Mcrip1, Siva1, Ski, Pabpc1, Mtpn, Rpl10, Gnai3, Ptms, Mapkapk2, Anxa6, Psmb3, Sf3b1, Sinhcaf, Pdgfa, Slc25a25, Ppp4c, Rps18-ps6, Elf3, Herc1,
H2af-ps2, Morf4l1, Plgrkt, Rogdi, Arl4c, Gnas, Ifngr2, Ccl2, Per1, Pum3, Fdft1, Glipr2, Phpt1, Bscl2, Ube2s, Nomo1, Arhgap1, Tuba1a, Ccn2, LOC67527, Sox11, Shroom3, Nup54, B2m, Gm10709,
Mknk2, Timm17b, Rpl7a, Surf4, Gm15772, Junb, Gnb2, Serpina3g, Srsf6, Txnl4a, Ppp1r18, Sec16a, Lrrc59, Klf6, Chtf8, Eno1b, U2af2, Jagn1, Psmd3, Immt, Sprr2e, Nelfa, Noct, Ndufv1, Arf5,
Arl2, Rnf167, Ly6e, Uck1, Ralbp1, Mid1ip1, Unc119b, Scarb1, Nipsnap2, Ciao1, Atp6v0e2, Tcf19, Gaa, Ube2l3, Rap1gap, Mt2, Rpl27a, Erdr1x, Rnasek, Tmsb10, Ero1a, Marcksl1, Dhrsx, Tubb3, Ifitm3,
A4galt, Anp32b, Ifi30, Cebpd, Cnpy2, Herpud1, Trp53, Cldn4, Ywhaz, Get3, Fbl, Rpl41, Ftl1-ps2, Anapc5, Rps6, Cyc1, Cct3, Dpf2, Adgrg1, Arl6ip4, Cp, Plp2, Psen1, H3f3b, Yif1a,
Slc3a2, Rbm4b, Rela, Anxa2, Hypk, Psmd5, Bri3, Cd24a, Pla2g1b, Igf2bp2, G6pdx, Scd2, Sumo1, Fst, Rps27a, Nadk, Cited2, Hdgf, Cxxc1, Rnf10, Snrp1c-ps2, Psma6, Maf1, Atf4, Mcm2,
Dusp1, Rbpms, Llgl2, Ppp2r5c, Eef1a1, Polr2f, Ift88, Rpl22l1, Dap, Glg1, Csf1, Arl2bp, Copa, Sox4, Nfkb1, Thap4, Rpl6, S100a6, Cox7c, Zfp740, Cyba, Foxj1, Pcdha12, Tsc22d1, Zfp422,
Yipf4, Ptpn9, Selenbp2, Fmnl3, Wdr77, Gm10221, Ddit4, Tpm1, Pdia3, Bdnf, Eif4a2, Zfr2, Krtap5-1, Rhog, Lcn2, Slc6a9, Senp3, Mypop, Mt3, Agap1, Rac1, Rhob, Pea15a, Rpl34, Pcid2,
Lta4h, Bbln, Fdps, Nav2, Lrrc8a, Hmgn1, Alad, Bag2, Dnmt1, Fam120a, Srsf9, Pam16, Smarcc1, Plac8, Mark2, Arl6ip1, Vps72, Ahcyl1, Foxm1, Rps16-ps2, Plxnb2, Mcm5, Serinc3, Acly, Ctsd,
Snrpd3, Gm11353, Chd4, Srebf1, H2ac6, Atox1, Gtf2b, Ubap2, Ccdc186, Ap2m1, Cfl1, Ubc, Hmgb3, Thrap3, Krt86, Psma5, Copb2, Itga3, Ociad1, Elovl1, Stoml2, Pax8, H6pd, Sar1a, Sgce,
Osbpl5, Itpk1, Sgk1, Ly6c1, Dvl1, Cyb5a, Vars1, Mogs, Rpl8, Tff1, Edn1, Zfand5, Jund, Jup, Pim3, Mcm7, Zfp35, Ndufa7, Dynll1, Ptpn1, Nfkbia, Epn2, Gdf15, Fkbp8

Down-regulated or lower (276):
Aamp, Acaa2, Acadl, Acsm2, Actg1, Adcy6, Adh5, Adh7, Ahnak, AI506816, Akr1a1, Alyref, Anp32e, Anxa4, Anxa5, Ap1ar, Ap3d1, Arf1, Arl1, Arpc2, Atp5f1a, Atp5mk, Atp6v1c1, Atp6v1g1, Atraid,
Azin1, Babam1, Banf1, Bmi1, Bnip3l, Bok, Brca1, Brk1, Bsg, Btg2, C3, Calm1, Ccna2, Ccnb1, Ccnb2, Ccndbp1, Ccng2, Cct7, Cd164, Cd63, Cdc42se1, Cdk2ap1, Cetn3, Cfdp1, Chtop,
Cks1b, Clic1, Cox17, Cox6a1, Cox6c, Cpe, Cryl1, Cryz, Cs, Cstb, Ctdsp2, Ctnnb1, Cxcl5, Cyb5r3, Dazap2, Ddah2, Ddx17, Ddx39b, Ddx5, Degs1, Dek, Dnajc9, Dpy30, Dscaml1, Dtymk,
Dync1h1, Ect2, Edem3, Eef2, Eif3m, Eif5, Ephx1, Ergic3, Erh, Ermp1, Ewsr1, Exosc4, F11r, Fasn, Frmd8, Fyttd1, Gabarap, Gapdh, Gm10845, Gm11847, GM19558, Gm7334, Gmnn, Gng5, Golga4,
Golph3, Gsk3a, Gsn, Gsr, Gstp1, H1f0, H2-D1, H2az1, H2az2, H3f3a, Hdlbp, Higd2a, Hk1, Hmgb2, Hmgcs1, Hmgn2-ps1, Hmgn5, Hnrnpm, Hsbp1, Hsp90aa1, Hsp90b1, Hspa8, Hspa9, Hspd1, Idh2,
Igf1r, Ilf3, Iqgap3, Jpt1, Kcnk1, Kdg4, Kpna2, Krt8, Lamp1, Lbp, Ldha, Marchf5, Marchf6, Matr3, Mcm3, Mcm4, Mdh2, Mela, Mir686, Mrfap1, Mrpl18, Mtch2, Myh9, Naga, Ncaph2,
Nckap1, Ndufc1, Ndufs2, Nek7, Nono, Nop10, Npm1, Nsmce4a, Nutf2, Oat, Oga, P4ha1, Paip2, Papss1, Pcna, Pdcl3, Pgam1, Pgk1, Gpi1, Pisd, Plec, Plekhb2, Plin2, Plk4, Pnrc2,
Pomp, Ppia, Ppp1cb, Prelid1, Prkacb, Prmt1, Psma2, Psmb6, Psmc6, Psmd14, Ptma, Ptov1, Rab18, Rabggtb, Rack1, Rad21, Ranbp1, Rbbp4, Rbm3, Rbm8a, Rce1, Rdh11, Rere, Rpa1, Rpl13,
Rpl18, Rpl23a, Rpl3, Rpl37, Rpl5, Rpl7, Rps10, Rps11, Rps15a, Rps19, Rps24, Rps26, Rps27rt, Rps3, Rps3a1, Rps5, S100a11, Sat1, Scpep1, Sec11a, Sec61a2, Selenof, Selenot, Serpinb6a, Serpinh1,
Sfxn1, Slc25a11, Slc25a4, Smad4, Smc4, Snrpb, Snrpe, Snx6, Sparc, Spint1, Sptbn1, Srsf11, Ss18, Stmn1, Stx2, Sumo3, Sun2, Supt6, Tceal9, Tef, Timm13, Tiparp, Tmem176a, Tmx1, Tpt1,
Tsen34, Tspan33, Tspo, Tuba1b, Tuba1c, Txn1, Txnip, Txnrd1, Uba2, Ubb, Ugdh, Uhrf1, Unc50, Uqcrb, Usp1, Vamp8, Vmp1, Vps26a, Wdr1, Wfdc2, Wls, Xpnpep1, Xpr1, Ybx3, Ywhah,
Zfp281

Set: aldosterone_mouse_inner medullary collecting duct cell line mIMCD-3_GDS345_ligand:279
Study: GDS345
